Organism: Homo sapiens
Source: Harmonizome dataset LINCS L1000 CMAP Signatures of Differentially Expressed Genes for Small Molecules
Set type: small molecule perturbation
Association: gene-small molecule associations by differential expression of gene following small molecule perturbation
Measurement: gene expression by L1000 assay

Increased expression (151):
1060P11.3, A2M, ABCF3, ACKR3, ADAMDEC1, ADIRF, AFG2B, AGT, AIF1, AKAP8, APOC1, APOE, AQP1, ATP6V1C1, BAG5, BCL6, BHLHE41, BLNK, BRD2, BTG3, C1QB, CA11, CA2, CALML4, CASP1,
CCR1, CD163, CD93, CDC50B, CDK5R1, CERS6, CFB, CFI, CHERP, CHI3L1, CHPF, CLU, CPE, CRABP2, CXADR, CXCL10, CXCL14, CXCL8, CXCR4, CYP2J2, DACH1, EPHX1, ESR1, FAM107A, FAM110B,
FAM131A, FBXL12, FCGBP, FCGR1BP, FGFR3, GAD1, GLUL, GPC4, GPM6B, GPNMB, GPR183, GRB7, GSTT1, GUSB, H1-2, H2BC5, HMGN5, HMOX1, HSPA6, ID1, IFITM1, IRF8, KCNJ2, KIF5C, LGALS4,
LOC100507397, LST1, MAFB, MAFF, MCTP1, MECOM, MINDY1, MS4A4A, MT1M, MUC2, MXRA5, NR4A2, PAK6, PAX6, PCK1, PDE2A, PDZD2, PEG3, PER2, PHACTR1, PLA2G4A, PLEKHF2, PLTP, PMAIP1, PRKAR2B,
PRR7, PTGER4, PTPRN2, RAB20, RAE1, RAP1GAP2, RARRES2, RBM15, REG1A, RGCC, RGS1, RNASE6, RNF128, RNF144A, RSL1D1, S100A8, SCG2, SCG5, SCGB2A1, SERPINF1, SLC1A3, SLC30A1, SPARCL1, SPON1, SPRY1,
SPRY2, SPRY4, STK10, TICAM1, TIMM22, TMEM158, TMT1A, TOX, TPD52, TRIM2, TWIST1, TWNK, TYROBP, UTP14A, VSIG4, VWA5A, ZFP36L2, ZNF211, ZNF232, ZNF264, ZNF274, ZNF304, ZNF432, ZNF468, ZNF544,
ZNF83

Decreased expression (128):
ADGRG2 PDLIM5 KIF14 NIBAN1 PLK1 TBC1D4 AURKA ALCAM MTUS1 BBX OSBPL8 FZD2 CDCA3 HNRNPDL ANXA7 ENO1 TTK MET REXO2 SMC4 CNN1 RAPGEF2 ANP32E SOX4 GALE
H3-3B RPS27L DAPK1 CENPF TNIP1 PGD GTF2A2 NEDD4 CD24 TCIM BNIP3 STMN1 GALNT10 CYP1B1 DLC1 PCM1 HMGB1 HACD1 CD59 CEP55 UGP2 GYG1 HPGD GLRX RHOBTB3
DPYSL2 SLC26A2 ADAM10 TRIM29 GTPBP8 BTG1 IER3 ATP1B1 ITGA6 AOPEP CDC25B SLC38A1 TUBB4B MICALL1 RDX CKS2 MBNL1 FN1 DHRS2 PKM TIA1 PAX8 TPM1 ARHGEF12 FERMT2
GRB10 AKR1B10 EIF5A SRSF3 MKI67 POLD4 TBL1XR1 CFLAR AMIGO2 APOBEC3B ZBTB38 CCNB2 ASPM APOD TST CENPA NEK7 LGR4 VCAN CKAP4 ELF5 SFRP1 RCAN1 FNDC3B CDC20
KIF23 CAV2 FZD7 TUBB3 ENTPD4 TOP2A H1-0 PPP3CB UCHL1 DKK1 KIF20A NAP1L1 AURKB CSGALNACT1 HOXC6 DLGAP5 MSRB1 IGF2BP3 HAS2 NNMT MYBPC1 RASA1 HSPA8 ACTC1 TRAK2
PAIP1 CAPN2 CENPE

Gene list: BRD-K72414522_AZD-5438_HA1E_24_h_3.33_um
